Organism: Homo sapiens
Source: Harmonizome dataset CMAP Signatures of Differentially Expressed Genes for Small Molecules
Set type: small molecule perturbation
Association: gene-small molecule associations by differential expression of gene following small molecule perturbation
Measurement: gene expression by microarray

Increased expression (99):
- ADGRB2 (adhesion G protein-coupled receptor B2)
- AHI1 (Abelson helper integration site 1)
- ALPG (alkaline phosphatase, germ cell)
- APBB2 (amyloid beta precursor protein binding family B member 2)
- APH1B (aph-1B gamma-secretase subunit)
- APOC4 (apolipoprotein C4)
- APOF (apolipoprotein F)
- ARHGAP45 (Rho GTPase activating protein 45)
- ATP2C2 (ATPase secretory pathway Ca2+ transporting 2)
- AXIN1 (axin 1)
- BAX (BCL2 associated X, apoptosis regulator)
- BTN3A2 (butyrophilin subfamily 3 member A2)
- CACNB3 (calcium voltage-gated channel auxiliary subunit beta 3)
- CASP8 (caspase 8)
- CCNJ (cyclin J)
- CD40 (CD40 molecule)
- CDKN1C (cyclin dependent kinase inhibitor 1C)
- CEP164 (centrosomal protein 164)
- CFD (complement factor D)
- CYP27A1 (cytochrome P450 family 27 subfamily A member 1)
- CYTH3 (cytohesin 3)
- DENND4A (DENN domain containing 4A)
- DIPK1A (divergent protein kinase domain 1A)
- DOP1B (DOP1 leucine zipper like protein B)
- EDAR (ectodysplasin A receptor)
- EGF (epidermal growth factor)
- ELL (elongation factor for RNA polymerase II)
- ENOX1 (ecto-NOX disulfide-thiol exchanger 1)
- ENTPD1 (ectonucleoside triphosphate diphosphohydrolase 1)
- ETV1 (ETS variant transcription factor 1)
- EYA4 (EYA transcriptional coactivator and phosphatase 4)
- FGFR4 (fibroblast growth factor receptor 4)
- FNDC4 (fibronectin type III domain containing 4)
- GNL1 (G protein nucleolar 1)
- GPM6B (glycoprotein M6B)
- GPR27 (G protein-coupled receptor 27)
- HBB (hemoglobin subunit beta)
- HIF1AN (hypoxia inducible factor 1 subunit alpha inhibitor)
- HMGN5 (high mobility group nucleosome binding domain 5)
- HOXC4 (homeobox C4)
- IDS (iduronate 2-sulfatase)
- IFNA6 (interferon alpha 6)
- IFNAR1 (interferon alpha and beta receptor subunit 1)
- IL24 (interleukin 24)
- KDM4B (lysine demethylase 4B)
- KMT5A (lysine methyltransferase 5A)
- KRT6B (keratin 6B)
- LINC00260 (long independently transcribed non-coding RNA 260)
- LRRK1 (leucine rich repeat kinase 1)
- LYL1 (LYL1 basic helix-loop-helix family member)
- MAP1B (microtubule associated protein 1B)
- MAP2K5 (mitogen-activated protein kinase kinase 5)
- MAPT (microtubule associated protein tau)
- MED16 (mediator complex subunit 16)
- MRAS (muscle RAS oncogene homolog)
- MTHFSD (methenyltetrahydrofolate synthetase domain containing)
- NDRG2 (NDRG family member 2)
- NF1 (neurofibromin 1)
- NF2 (NF2, moesin-ezrin-radixin like (MERLIN) tumor suppressor)
- NPHS2 (NPHS2 stomatin family member, podocin)
- NR1H4 (nuclear receptor subfamily 1 group H member 4)
- OASL (2'-5'-oligoadenylate synthetase like)
- PAFAH2 (platelet activating factor acetylhydrolase 2)
- PCCA (propionyl-CoA carboxylase subunit alpha)
- PEX3 (peroxisomal biogenesis factor 3)
- PGM5 (phosphoglucomutase 5)
- PIP (prolactin induced protein)
- PLEKHO1 (pleckstrin homology domain containing O1)
- PLEKHO2 (pleckstrin homology domain containing O2)
- PML (PML nuclear body scaffold)
- PPIL2 (peptidylprolyl isomerase like 2)
- PTCRA (pre T cell antigen receptor alpha)
- RAB36 (RAB36, member RAS oncogene family)
- RABL6 (RAB, member RAS oncogene family like 6)
- RHPN1-AS1 (RHPN1 antisense RNA 1)
- SEL1L (SEL1L adaptor subunit of SYVN1 ubiquitin ligase)
- SEMA3B (semaphorin 3B)
- SKAP1 (src kinase associated phosphoprotein 1)
- SKIC8 (SKI8 subunit of superkiller complex)
- SLC15A1 (solute carrier family 15 member 1)
- SLC16A4 (solute carrier family 16 member 4)
- SND1-IT1 (SND1 intronic transcript 1)
- SPACA9 (sperm acrosome associated 9)
- SPAM1 (sperm adhesion molecule 1)
- SPTLC2 (serine palmitoyltransferase long chain base subunit 2)
- SRRM2 (serine/arginine repetitive matrix 2)
- TBC1D2B (TBC1 domain family member 2B)
- TCN1 (transcobalamin 1)
- TIMM50 (translocase of inner mitochondrial membrane 50)
- TIMM8A (translocase of inner mitochondrial membrane 8A)
- TNFRSF25 (TNF receptor superfamily member 25)
- TRAPPC13 (trafficking protein particle complex subunit 13)
- TUBA3C (tubulin alpha 3c)
- UBE3B (ubiquitin protein ligase E3B)
- ZFP36L1 (ZFP36 like 1 zinc finger CCCH-type)
- ZKSCAN5 (zinc finger with KRAB and SCAN domains 5)
- ZNF155 (zinc finger protein 155)
- ZNF428 (zinc finger protein 428)
- ZNF606 (zinc finger protein 606)

Decreased expression (99):
ELOVL4, VPS39, STAG3L4, ZNF263, HELZ, RIN1, GIT1, ST6GALNAC5, H2AC17, STIM1, UGT8, ANKZF1, CNPY3, FAAP24, RASSF8, GPR137B, ZNF254, DBR1, DNAJC28, CCNE1, CAPN15, TMEM51, INF2, CPA4, SYNPO,
WNT7A, ARHGEF6, AKR1B1, KCTD7, MRPL44, MT1M, AP3M2, MANBA, TAF13, FHOD1, TMEM8B, TMEM268, TRMT2A, USF2, SLC3A1, RFX7, MAD1L1, ZNF671, HYI, ACTR8, TM7SF2, PLEKHM2, ALPK1, IMPACT, NUBPL,
ZXDC, LOC202181, OPA3, ELSPBP1, CLSPN, ENTPD3, CHRNB1, CD70, CUL9, NOTCH1, NOL12, WNT10B, GALK1, FSD1, PMM1, CTSV, NT5M, KIAA0753, SGMS1, GLDC, ARHGEF28, BDH1, NOCT, CCDC25, ZNF329,
SPAG4, PLCD1, CCDC68, ZNF350, CBX7, MBD5, TRIM26, RAC3, CDKN1A, ADCY7, FER, PCSK7, ZRSR2, SLC75A1, PRRG2, CTAGE9, CDH7, CTSK, YEATS2, SETBP1, TOR4A, BOLA1, ARRB2, CLEC10A

Set: mephenesin-7374
